Organism: Mus musculus
Source: Enrichr library RNAseq Automatic GEO Signatures Mouse
Set type: genes differentially expressed between conditions of a GEO RNA-seq study

Up-regulated or higher (250):
Ak4, Stard4, Iglc3, Smim10l1, Mpi, H3f3a, Cryl1, Ndufb11, H2-K1, Man1c1, Rpl22, Tmem64, Dynlt3, Igkc, Zeb1, Zfp362, Tec, Pten, Slc2a1, Vwa5a, Bmf, Ulbp1, Sp140l2, Igkv3-4, Bnip3,
Chst3, Rpl36a, Csprs, Gm20775, Ccng2, Coro2a, Atp1b3, Antkmt, Acox3, Unc5a, Slc75a1, St6gal1, Zfp105, Gna13, Btg1, Ms4a1, Lss, Siae, Rpl13a, Adgre5, Zc3h12d, Sla, Cd180, Cd22, Pgam1-ps2,
Rack1, Pter, Slco5a1, Fndc10, Rps23-ps1, Cdkn1b, Cpeb2, Spart, Rhoh, Tmeff1, Napepld, Gal3st1, Rps15a, Srebf1, Myo18b, Rps6, Fdps, Crebrf, Gm14388, Slpi, Fbxl5, Mxd4, Egln3, Spz1, Bcar3,
Gm14295, P4ha1, Psd4, Zfp268, Enpp1, Eif4e3, Nipsnap2, Irag2, Rbm34, Mob3a, 9930111J21Rik2, Sorl1, Cdk19, Bmp4, Igkv3-7, Rpl10a-ps1, Zfyve16, Trp53inp1, Sp140, H2-Eb1, Dlk1, Sdr39u1, Dmrta2, Tjp3, Insig1,
Btla, Naglu, H2-T22, Abca2, Napsa, Arln, Daam1, Lig4, Slc36a4, Tlr1, Sp110, H2-D1, Irf2, Syne2, Atl3, Crip1, Hmgcs1, Tap1, H1f0, Cited1, GM11518, Tbrg1, Ttc39b, Sell, Nrarp,
Bphl, Litaf, Cmtm6, Ulk3, Blk, Rps27a-ps3, S1pr1, Samd9l, Kif3a, Ralgps2, Rpl13, Serpinb1a, AW549877, Nfkbia, Rccd1, Ly6k, Smarca2, Cd37, B3gnt5, Mapk1ip1, Slc16a3, Tm6sf1, Cyp51, Dele1, Narf,
Bcl2, Pcyox1l, Slc44a1, Igkv1-88, Zfp975, H2-Aa, H2-K2, Otulinl, Gga2, Ankrd37, Ddx17, H2-Q4, Hdac9, Sdc4, Tapt1, Psmb9, Nlrc5, Rps3, Plek, Ebf3, Trib2, Snn, Abcb4, Ccr2, Tesc,
Tpt1-ps3, Ing4, Kcnc3, Spcs3, Gm10297, Zfp182, Kdm3a, Igkv12-46, Rpl39-ps1, Serinc5, Lacc1, Klhl24, Zfp1008, Zc2hc1a, Cd93, Gm44245, Arhgap12, Tceal9, Pold4, Ypel2, Igkv3-11, Gm14308, Commd3, Gm4332, Igf2r,
Gm10175, Tpt1, Rps17, B2m, Zfp358, Zbtb10, Gm10275, Igkv3-3, Hvcn1, Uba7, Ddit4, Ptpn6, Igkv3-10, Gzf1, Slc4a8, Galnt11, H2-Ob, Idua, Krcc1, Lpxn, Cd74, Kcnk1, AB124611, Btbd8, Rps18,
Msmo1, Rnf213, Aldh2, Tspoap1, Gpatch2l, Dpp4, Gm15500, Gm12191, Trim5, Ero1a, Sqle, Tmem260, Scd2, Fbxo30, AC133103.1, Map3k1, Pard6g, Arrdc3, Trim35, Arhgap15, Rps7, Slfn10, Igkv3-5, Coq8a, Fbxw17

Down-regulated or lower (250):
1810055G02Rik Acaca Acsl1 Actg1 Aifm1 Akip1 Akna Aldh1b1 Alpl Ankub1 Aqp3 Arap2 Arel1 Arhgap31 Arhgap42 Arid3a Arsb Atp1b1 Atp5if1 Bahcc1 Bcl2l2 Bcorl1 Blvrb Bola3 Cacna1f
Carm1 Cat Cbfa2t3 Ccdc62 Ccdc88a Ccl9 Ccnd3 Ccne1 Cd38 Cd6 Cdc42bpb Cdk18 Cdk6 Chml Cisd3 Col27a1 Coro1b Coro1c Cpt1a Crtc2 Csnk2a1-ps3 Ctdp1 Cyria Cysltr1 Ddah2
Dennd4a Denr Deptor Dhdh Diras2 Dlgap4 Dnaaf5 Dnah8 Dnaja1 Dnajb11 Dnajb14 Dock5 Dstn Dusp5 Dynll2 E2f4 Edem3 Eif4g1 Erbb3 Fcf1 Fkbp1a Fndc3c1 Fsip2l Fth1 Gatad2a
Gfra1 Gk5 Glo1 Glul GM10040 Gm12918 Gm12928 Gm14410 GM20388 Gm20431 GM20503 GM20678 Gm29666 Gm4735 Gm8355 Gm9531 GM9864 Gpr176 Grip1 Gvin2 H2-T27 Hadh Hlx Hmgn5 Hsd17b11
Hsd17b13 Hspa8 Hsph1 Igf2bp3 Iglc1 Iglv1 Il6ra Il7r Impact Insm1 Iqgap2 Itga4 Jcad Kcnn4 Kctd12 Kdm5b Klf16 Klhl22 Kpna2 Kyat3 Lamc1 Lgr6 Lhfpl4 Limk1 Lingo3
Lrp5 Lsm7 Madd Map3k15 Med25 Mfsd6 Mical3 Mogs Mospd3 Mrpl37 mt-Nd1 mt-Nd2 mt-Nd4 mt-Nd4l mt-Nd5 mt-Nd6 Nbeal2 Nes Neto2 Nfkbid Niban2 Nlrc3 Nolc1 Nrp2 Nsg2
Nucb2 Id3 Padi2 Pakap Pde8a Peak1 Pik3r5 Pinx1 Pip4p2 Pkig Plagl2 Plcb3 Plk1 Plk3 Plxna1 Plxna3 Plxnc1 Podxl Polr1h Pom121 Ppp2r1b Mbp Prickle1 Prkaa2 Prkd2
Prr5 Ptges3-ps Ptgr1 Pvr Qser1 Qsox1 Rag1 Rbm17 Rexo2 Rftn1 Rgs3 Rnf130 Ro60 RP24-560O24.2 Rpl17-ps8 Rpl27 Rtn4rl2 S100a6 Satb2 Scaf4 Scamp5 Sdc1 Sec16b Selenop Sf3a2
Sf3b4 Sh3bgrl2 Slc27a1 Slc29a2 Slc39a14 Slc43a1 Smn1 Sowahc Sox13 Spn Spr Spred2 Spty2d1 Srf Ssr2 St6galnac6 Stambpl1 Stap1 Syngap1 Tanc2 Tbc1d2 Tcirg1 Tcof1 Tmem108 Tmem229b
Tnfaip1 Tomm6 Top1 Tor3a Tpm4 Traf4 Tspan2 Ttc21b Tubb2a Tubb2b Txnrd1 Ubald1 Ube2s Ubqln2 Vwa7 Washc4 Wdfy3 Wdr18 Xk Xpo7 Xylt1 Zbtb32 Zfp385a Zfp568 Zfp575

Gene list: Bet Inhibitor Resistant Lines GSE87050 1
Study: GSE87050
